Set: FDFT1
Organism: Homo sapiens
Source: Enrichr library LINCS L1000 CRISPR KO Consensus Sigs
Set type: genes differentially expressed after knockdown, knockout, mutation or overexpression of the named gene
Resource: https://maayanlab.cloud/sigcom-lincs/#/Download

Up-regulated or higher (246):
ECM1, ACAT2, TSPAN8, SPARC, THBS2, FST, CDH1, PDLIM2, DSG1, JPT1, RET, PLAT, HOPX, EVA1B, KRT6A, CSF2RB, CXCL12, DNAJC12, TFF1, CSTA, F2RL1, LDLR, RPS4Y1, KRT5, REEP1,
CXADR, CFD, NRP1, GLTP, EFNA1, TP63, MCAM, DDAH2, PAF1, TFF3, EXT1, CLC, SEMA5A, PKP1, TMEM63A, SCUBE2, SYBU, CALML3, CD9, HACD3, CXCL14, PDCD4, SFXN3, ADGRG6, KRT1,
S100A7, SPRED2, LTA4H, FABP7, VDAC1, PBX3, DCHS1, S100A8, GPD1L, MMP3, TPM4, FDPS, SC5D, SERPINB5, SLC1A1, VIM, BEX1, KRT14, KRT6B, PHLDA1, UFM1, NDRG1, LEFTY1, HLA-DQB2, IGFBP2,
CRK, INSIG1, CLEC11A, TUBB2A, MAOA, BAG3, NEDD9, SDC1, TBC1D9, CBR3, LYZ, AQP3, ACVR1B, CHEK1, CRIP1, PRSS3, BLNK, CHN2, NPY1R, KCNE4, KRT20, HLA-DQA1, MMP1, ILK, FADS2,
MTMR11, SCGB2A2, PERP, LIG1, COL4A3, DKK1, SORBS3, SLC44A1, MBNL2, S100A10, CXCL2, SCD, ZNF185, SPRR1A, FADS1, DSP, NNMT, JAG1, SPRR1B, LIMCH1, CYP51A1, EIF1AY, SLC38A2, PLS3, PCNA,
JUP, S100A14, CDH17, RTN1, AKAP8L, RP2, DNASE1L3, DSC3, DKK3, SLC39A8, SOWAHC, SELE, LY6D, CEACAM6, PAPSS2, CAPG, CST4, LAMP5, FDXR, KLF6, THY1, FBP1, RGS5, CLTB, MGLL,
C7, MSMO1, TFPI, MME, CHST7, DEGS1, EPB41L1, DHCR7, HSD17B7, AMIGO2, NEBL, AGR2, OLFM4, CST1, TUBA1A, HMGCR, LSM5, FLRT3, DHCR24, PRR15L, PDZK1, PLIN3, DIPK1A, ANXA3, EEF1A2,
IER2, CYFIP2, OGFOD1, THBS1, PTK6, SLC3A1, ANK3, NQO2, DAB2, CD52, HMGCS1, DACH1, OLR1, TP53, LYPD3, SRPX, MREG, PPP1R3C, TUBB2B, SFN, SPINK1, FABP1, TACC2, SCNN1A, RUBCNL,
TUFT1, EREG, PI3, SPINK5, KRT8, JUND, NUP85, LHFPL6, RIPK4, EBP, ARHGAP6, CEACAM5, LIMA1, PTPRZ1, PELI1, TUBB6, NAT1, SCAND1, CLCA2, LGALS4, DSTN, CEMIP, IL18, PTPN13, NTS,
RAB25, TOX3, CAST, AREG, ABCC3, GALNT6, PMM2, CD36, LPL, NSDHL, SH3BGRL3, SPRY4, CAMK2N1, SLC26A3, F2R, DAXX, CES2, DSG3, NPRL2, KRT15, RHBDF1

Down-regulated or lower (245):
CANT1, PARP12, JUNB, MICAL2, MAMLD1, SCARA3, DRC9, MBOAT7, KLF9, ROPN1B, TMEM260, KYNU, AKR1C1, ALOX5, LRRC8D, GAPDH, MSLN, CXCL10, TRIP12, CYP1B1, CHD7, AIM2, RAD54B, SPOCK2, GALNT2,
HMBOX1, GPATCH8, UPK1B, ABL1, TBC1D31, IFI44L, IRS2, FOXF2, APOL1, STAT1, SERPINA3, CTTN, PLSCR1, SPTBN1, LGALS3BP, HERC5, AQP5, GRIA2, CEBPZ, GSR, LMO4, COPS7A, MX1, TGM2, MT1M,
CHI3L1, PLOD2, AGPAT5, IFI44, TPSB2, GTF2E2, LAP3, IPO13, OAS2, MAK16, HERC6, CORO1A, KLF2, VPS13B, CHP1, RRAGD, PIR, MTDH, PIP4K2A, CFI, CD34, RIDA, RBM38, TPD52L1, ZIC1,
SLC1A3, MS4A6A, TGFBI, PTDSS1, C3, AK1, TMED5, CP, PRAME, SERPINA1, IFIT1, NR4A2, AKR1C2, GMPR, SIK1, RTP4, GLRX2, FIS1, PFKP, DENND2D, LYST, SMYD2, DDX60, RAB5C, XAF1,
EPHB6, AKR1C3, LAPTM4B, RSAD2, SARAF, FAP, BST2, IGSF1, CCN3, BBX, CXCR4, TNFSF10, MT1E, HP, P2RX5, RBPMS, IFIH1, SIX2, ORM1, UBE2H, MT1G, PBK, PFN2, IGHMBP2, WFDC2,
IRF9, CFB, LOX, SPON1, NFE2, ANKRD28, TIMM9, ISG15, CD163, PLAGL1, ATP6V0E2, GALNT1, VSIG4, GSN, LCN2, EPHB2, FKBP4, NEO1, RHOBTB3, DAAM2, DNAJA3, TMOD1, OSR2, TPD52L2, ZNF395,
TMEM158, CREB3L2, FZD6, GNA11, ALB, TLK2, SMARCA2, OASL, LTF, DCLK1, ME2, FDFT1, GYG1, EYA2, GABRP, MYRF, TPSAB1, KCNN3, MMP7, MYBL1, CD38, DLX5, AP1S2, FAM117A, PPFIA1,
FOSB, DAD1, SLC27A6, RPA3, USP18, IDO1, SSX1, ASXL2, SORBS2, IFIT3, CLGN, TRIB2, MEIS2, DAPK1, ELMO1, CNN3, FOXC1, MT1F, FOLR1, KLK11, VTCN1, HTATIP2, CCNE1, EFHD1, UCP2,
PDZRN3, DNMT1, HDAC4, SORT1, SOX17, FNDC3B, DUSP2, MUC16, CCL8, CSGALNACT1, ODC1, ITPKB, NMB, HSPA1A, BAG2, EPS8, HMGN3, FTH1, CDC45, CYBA, SLC25A14, TAPBPL, FGF9, GPRC5B, SLC16A1,
NQO1, SLC39A14, IFI27, CXCL11, GSTA1, PLCL2, LUM, MDFIC, ZHX2, IFI6, SST, CA8, IL10RA, PAX6, SLPI, ATP11B, RAB6B, SAT1, CRLF1, CHI3L2
